# LJP005 BT20 3H-PLX-4720-10

Organism: Homo sapiens
Source: Enrichr library LINCS L1000 Chem Pert
Set type: genes differentially expressed after treatment with a drug or compound
Resource: https://clue.io/

Up-regulated or higher (23):
- AREG (amphiregulin)
- CD36 (CD36 molecule (CD36 blood group))
- CORO1A (coronin 1A)
- DLK1 (delta like non-canonical Notch ligand 1)
- DUSP4 (dual specificity phosphatase 4)
- FABP4 (fatty acid binding protein 4)
- FOSL1 (FOS like 1, AP-1 transcription factor subunit)
- GLUL (glutamate-ammonia ligase)
- GUCY1A1 (guanylate cyclase 1 soluble subunit alpha 1)
- HLA-DQB1 (major histocompatibility complex, class II, DQ beta 1)
- ITGA6 (integrin subunit alpha 6)
- KLF4 (KLF transcription factor 4)
- MAFF (MAF bZIP transcription factor F)
- MCL1 (MCL1 apoptosis regulator, BCL2 family member)
- MYC (MYC proto-oncogene, bHLH transcription factor)
- NR2F2 (nuclear receptor subfamily 2 group F member 2)
- OBSL1 (obscurin like cytoskeletal adaptor 1)
- PEG3 (paternally expressed 3)
- PHLDA1 (pleckstrin homology like domain family A member 1)
- SAT1 (spermidine/spermine N1-acetyltransferase 1)
- SPP1 (secreted phosphoprotein 1)
- TFF3 (trefoil factor 3)
- TIMP3 (TIMP metallopeptidase inhibitor 3)

Down-regulated or lower (23):
LTBP2, LCN2, CHI3L1, CDH1, LXN, CKS2, SCGB1A1, CSTA, CRIP1, CEACAM5, PTGIS, MYH11, TM4SF1, COL3A1, COL1A1, IGFBP7, ACTG2, IPO13, SLC25A13, TAGLN, HBB, DHCR24, SPINT2
